Gene set: CPC004 HCC515 24H-betamethasone-10.0
Species: Homo sapiens
Database: Enrichr library LINCS L1000 Chem Pert
Set type: genes differentially expressed after treatment with a drug or compound
Resource: https://clue.io/

Up-regulated or higher (56):
- ABHD2 (abhydrolase domain containing 2, acylglycerol lipase)
- ACAA2 (acetyl-CoA acyltransferase 2)
- ADCY9 (adenylate cyclase 9)
- ADRA1A (adrenoceptor alpha 1A)
- ANP32A (acidic nuclear phosphoprotein 32 family member A)
- APOC4 (apolipoprotein C4)
- APOD (apolipoprotein D)
- ARFIP1 (ARF interacting protein 1)
- ARID5B (AT-rich interaction domain 5B)
- ASGR2 (asialoglycoprotein receptor 2)
- ASH1L (ASH1 like histone lysine methyltransferase)
- ATP2B1 (ATPase plasma membrane Ca2+ transporting 1)
- ATP5PF (ATP synthase peripheral stalk subunit F6)
- ATP7A (ATPase copper transporting alpha)
- ATXN10 (ataxin 10)
- BEX4 (brain expressed X-linked 4)
- BNIP3L (BCL2 interacting protein 3 like)
- BRCA2 (BRCA2 DNA repair associated)
- BTBD2 (BTB domain containing 2)
- BUB1 (BUB1 mitotic checkpoint serine/threonine kinase)
- CACNG5 (calcium voltage-gated channel auxiliary subunit gamma 5)
- CCL18 (C-C motif chemokine ligand 18)
- CEP135 (centrosomal protein 135)
- CERS4 (ceramide synthase 4)
- CLSTN3 (calsyntenin 3)
- CLTB (clathrin light chain B)
- COPS8 (COP9 signalosome subunit 8)
- CYP1A2 (cytochrome P450 family 1 subfamily A member 2)
- CYTH1 (cytohesin 1)
- DNAJA2 (DnaJ heat shock protein family (Hsp40) member A2)
- EDA (ectodysplasin A)
- EHD2 (EH domain containing 2)
- EPS15 (epidermal growth factor receptor pathway substrate 15)
- ESR1 (estrogen receptor 1)
- ETF1 (eukaryotic translation termination factor 1)
- GRM5 (glutamate metabotropic receptor 5)
- GTF2H2B (general transcription factor IIH subunit 2B (pseudogene))
- HRH3 (histamine receptor H3)
- IFRD2 (interferon related developmental regulator 2)
- IL16 (interleukin 16)
- ING1 (inhibitor of growth family member 1)
- LAP3 (leucine aminopeptidase 3)
- LGI1 (leucine rich glioma inactivated 1)
- MAPKBP1 (mitogen-activated protein kinase binding protein 1)
- NOL3 (nucleolar protein 3)
- PIGV (phosphatidylinositol glycan anchor biosynthesis class V)
- POLR2E (RNA polymerase II, I and III subunit E)
- RAP1GAP (RAP1 GTPase activating protein)
- RASGRF1 (Ras protein specific guanine nucleotide releasing factor 1)
- SEC22B (SEC22 homolog B, vesicle trafficking protein)
- SHTN1 (shootin 1)
- SMNDC1 (survival motor neuron domain containing 1)
- TRIM13 (tripartite motif containing 13)
- WIPF2 (WAS/WASL interacting protein family member 2)
- ZNF821 (zinc finger protein 821)
- ZNF83 (zinc finger protein 83)

Down-regulated or lower (73):
COL10A1, H2BC8, TAFAZZIN, ARHGEF6, ARRB2, MPZL1, DTX2, ATP5F1D, DTNA, ANXA11, ANKRD49, TCERG1, NR3C1, OLFML2B, FOLH1, FSD1, ELF5, TFAP2A, SMC1A, CREBL2, DRAM1, CPNE6, CREM, NALF2, CALY,
ADAMTS7, HAVCR1, DSCR4, PRR5, ADAM23, BCLAF1, CGREF1, CALU, CEP104, L1CAM, GPR161, FUBP1, DDX4, HES1, LINC00574, CYLD, ADCY2, NTRK2, CMAS, TLR5, CARMIL1, SLC37A4, GPATCH3, XBP1, ULK2,
CLOCK, ACSF2, PSME2, NOX4, DHRS2, PPP1R13B, EHD3, DBI, CHRNA4, LSM14A, GPRASP3, TRAPPC6A, DNAH17, PTPN21, HNRNPL, IL20RA, TAPBPL, BRD4, GAPDH, PIGB, GOLGA2, PTK2B, LSR
